CRCGN016_MCF10A.TP53.M_24H:J14
Homo sapiens, Harmonizome dataset Carcinogenome Chemical Perturbation Carcinogenicity Signatures

furan 31.6 um perturbation at 24 h in MCF10A.TP53.M (Carcinogenome)

Set type: small molecule perturbation
Association: gene-small molecule perturbation associations by differential expression of gene following small molecule perturbation
Measurement: gene expression by L1000 assay

Increased expression (10):
- CDCA4 (cell division cycle associated 4)
- CHMP6 (charged multivesicular body protein 6)
- CCDC92 (coiled-coil domain containing 92)
- SCRN1 (secernin 1)
- MEF2C (myocyte enhancer factor 2C)
- GNB5 (G protein subunit beta 5)
- SIRT3 (sirtuin 3)
- NOTCH1 (notch receptor 1)
- DEAF1 (DEAF1 transcription factor)
- RFC5 (replication factor C subunit 5)

Decreased expression (15):
CDC25B, SLC5A6, DHRS7, FASTKD5, KIF14, TIMP1, PCCB, GDF15, UFM1, SLC25A46, CAB39, C2CD5, PPP2R5E, TLE1, CENPB
